Set: CRCGN011_HEPG2_24H:L08
Species: Homo sapiens
Database: Harmonizome dataset Carcinogenome Chemical Perturbation Carcinogenicity Signatures
Description: 4,4'-thiodianiline 20.0 um perturbation at 24 h in HEPG2 (Carcinogenome)
Set type: small molecule perturbation
Association: gene-small molecule perturbation associations by differential expression of gene following small molecule perturbation
Measurement: gene expression by L1000 assay

Increased expression (26):
- PPARG (peroxisome proliferator activated receptor gamma)
- INPP4B (inositol polyphosphate-4-phosphatase type II B)
- UBQLN2 (ubiquilin 2)
- ST3GAL5 (ST3 beta-galactoside alpha-2,3-sialyltransferase 5)
- PRR15L (proline rich 15 like)
- TGFBR2 (transforming growth factor beta receptor 2)
- SNCA (synuclein alpha)
- CHEK2 (checkpoint kinase 2)
- RRS1 (regulator of ribosome synthesis 1)
- ETS1 (ETS proto-oncogene 1, transcription factor)
- LCN2 (lipocalin 2)
- RNPEP (arginyl aminopeptidase)
- FCHO1 (FCH and mu domain containing endocytic adaptor 1)
- MAST2 (microtubule associated serine/threonine kinase 2)
- PLSCR3 (phospholipid scramblase 3)
- ADH5 (alcohol dehydrogenase 5 (class III), chi polypeptide)
- FERMT1 (FERM domain containing kindlin 1)
- NMU (neuromedin U)
- POLR1E (RNA polymerase I subunit E)
- IGBP1 (immunoglobulin binding protein 1)
- LOC122526780 (uncharacterized LOC122526780)
- HSD17B1 (hydroxysteroid 17-beta dehydrogenase 1)
- CAV1 (caveolin 1)
- HAUS7 (HAUS augmin like complex subunit 7)
- NUP37 (nucleoporin 37)
- BUB1B (BUB1 mitotic checkpoint serine/threonine kinase B)

Decreased expression (58):
NGRN, GNAS, PECR, SLC25A13, LDHD, TRIB3, MAP7, HMGCS1, ZDHHC6, PKIG, SPAG4, YTHDF1, MAP4K4, NRIP1, FASTKD5, BEAN1, RNF167, CBLL1, ENOX1, TDRD1, DNAJC12, FOS, ACSS3, TRPS1, NAXD,
PPT2, RAD51C, ZNF668, DNM3, RPS6KB2, RSPH14, ZNF512B, TMEM209, CHRNA3, MTRF1L, CTNND2, SLC12A1, COL4A4, APBB3, FAM163A, FOXN2, RALY, PPM1E, INPPL1, PPP4R3B, SLC22A2, CXCR2, KRT36, USP2, GTPBP2,
NDST2, SNTG1, IDH2, GP6, ARHGEF26, PRELID3B, PPEF1, PPP6R1
